Set: AA-62-HP31_0.1uM
Species: Homo sapiens
Database: Harmonizome dataset NIBR DRUG-seq U2OS MoA Box Gene Expression Profiles
Description: Dose=0.1uM, Sapanisertib, FRAP1) Inhibitors;Phosphatidylinositol 3-Kinase delta (PI3Kdelta) Inhibitors;Mammalian Target of Rapamycin (mTOR;Phosphatidylinositol 3-Kinase gamma (PI3Kgamma) Inhibitors;Phosphatidylinositol 3-Kinase alpha (PI3Kalpha) Inhibitors targeting MTOR, PIK3CA, PIK3CD, PIK3CG (Novartis, 45375953)
Link: https://pubchem.ncbi.nlm.nih.gov/compound/45375953
Set type: drug perturbation
Association: gene-drug perturbation associations by differential expression of gene following drug perturbation
Measurement: gene expression by RNA-seq

Increased expression (476):
MT2A, RACK1, IL18, RPL3, RPL19, TIMP1, RPL10A, RPS9, RPL28, ITM2C, RPL12, EEF1D, RPL7A, RPL13A, NNMT, VIM, NPC2, IMPDH2, NBEAL1, RPLP2, ZNF581, RPL15, RPLP1, POLR1D, EIF1,
CAV1, RPS11, NOP53, KRT18, RPS4X, RPL4, RPL37, PFDN5, RPS18, RPS2, RPL18, RSL24D1, UBA52, RPS8, ACTG1, FAU, ERGIC3, RPL11, KISS1, RPL36, RPS5, UBXN1, RPS15, EIF3K, RPL8,
CCN2, C19orf33, RPL5, RPS16, CD44, RPS3, ATP5MC2, RPS10, CD63, TAGLN, RPL35, SQSTM1, RPL35A, C12orf57, RPL30, APEX1, RPS19, UBALD2, NDUFAF3, MDK, RPL14, KRT17, RPL23, SLC25A6, TSTD1,
RBMS2, TPT1, SERPINE1, BLOC1S1, MT1E, RPL27A, NME1-NME2, CATSPER1, SERF2, GRN, TMEM258, ATRAID, UXT, EIF3D, S100A6, RPL29, SMIM29, GLRX, RPS26, DNPH1, EIF3L, TMEM256, DDTL, RPL41, CTSB,
RNASEK, RPP25L, RPS7, IFITM3, RPS27, RPS28, PRDX5, RPL9, PQBP1, PCBP2, CSNK2B, HDAC5, RPL34, CST3, RPS6, ITGB5, RPL32, EEF1A1, BEX2, IGFBP7, ALKBH7, MZT2B, TRIP6, COMTD1, MGST3,
PMEPA1, GSTO1, ZNF90, PRAF2, EEF1B2, SSR4, MZT2A, HEXA, RPL6, GABARAP, LETMD1, UBC, TPM2, ID1, AURKAIP1, GOLT1A, SAT2, RRAS, LGALS1, TLCD5, ETHE1, NENF, YIPF3, SLC25A37, RPS25,
ABHD14A-ACY1, ACD, GPX4, EVA1A, RPL26, SNRPD2, CCDC142, RNF181, COX6B1, SPNS1, RPLP0, HMGA1, CLPTM1L, SELENOM, SELENOH, TGM2, ESM1, VSTM1, MRPL13, OST4, RPSA, NDUFB11, HLA-E, ETV4, TMEM101,
WDR45, RPL38, SMAGP, PPP1R13L, TXNIP, PHB2, RPL17-C18orf32, DMKN, ABTB1, RGL2, LRRC75A, ECI1, IFITM2, BLVRB, VPS28, SLC12A5, MPST, PSMD4, IGBP1, CASP4, TRMT112, COX4I1, TMSB10, NOB1, EIF3M,
TXNRD2, SSR3, PSMB4, PHC2, ERP29, EIF4B, EXOSC5, RPS14, PSMG4, AKR1A1, TRAPPC6A, MRPL10, DDOST, RPL7, RNF5, HCFC1R1, MICOS13, PPP1R35, RPL36A-HNRNPH2, GSTO2, C11orf68, SMDT1, GPAA1, UROD, FTL,
COL4A2, MYL12B, COX5B, NPDC1, SPSB3, POLL, RPP21, SLC25A3, BBC3, MCRIP1, CIRBP, SYCE1L, TNFRSF12A, RNASE1, EIF3F, C8orf82, MFSD2B, CLEC11A, PMPCB, TGFB1I1, YPEL1, PPP1R18, MDP1, DMAC1, REX1BD,
DPP7, LPXN, C1orf50, COX7A2L, SLC25A5, MAGED2, ABHD14B, RPS21, IFI27L2, PABPC4, RHOF, VAT1, RPL27, MAFF, HSD17B14, ACTR1B, AMIGO2, IL32, RPL23A, MAF1, YIF1A, GAS6, LGALS3, WIPI2, HINT2,
PLEC, MT1H, CRTAP, RPS13, C5orf46, FBXO32, UBB, FAAP20, SLC41A3, TOMM20, EIF3G, FST, RPS3A, BAG6, REPS2, LRP10, SFTPA2, OCIAD2, NFKBIL1, ZNF853, NBR1, NME3, ZYX, GRINA, TRPT1,
RPL37A, RPL21, NACA, PGLS, EMD, SDHAF1, HLA-A, VGF, MPG, SNRPA, TMEM179B, RPL18A, EIF3H, MIMS2, EIF3C, TAF10, RGS10, ALG3, RPS15A, MAFK, DELE1, APH1A, DLGAP4, TMEM134, CTSA,
NATD1, EIF2S3, CDT1, TP53I3, PTPRN2, NLE1, GPR176, CALCOCO1, CFAP69, C6orf15, RPL36AL, CTDSP2, OPTN, TIMP2, NOA1, GPANK1, EDN1, POLD4, AIG1, PRR9, NT5C, CCL3, ZNF593, ZNRD2, MSRB2,
AXL, RBCK1, YBX3, MRPS15, NME2, MRPL21, MIF4GD, RFTN1, A1BG, RPS23, CTSD, PSME1, SUMF2, GNPTG, MXD4, SHC1, ENAM, SURF1, ASS1, PEX16, PSORS1C1, PPFIBP1, BCKDHA, AHCY, VEGFB,
PRCP, HRNR, PPIB, GRHPR, SCAND1, HIGD2A, RPL22, HDAC7, CLTA, RFNG, POLR3D, CNN2, DMTN, ZNF740, URGCP-MRPS24, COL13A1, PPP3CA, SPACA9, NAT9, ANTKMT, PLAU, PLEK2, SLC39A13, RPS27A, CIAO2B,
ITGA3, HNRNPA1, FUOM, ASGR1, SMIM1, SUPV3L1, ROBO4, CTDSP1, COQ8A, HGS, CD59, COX6A1, MAST4, MYC, PIM3, INTS3, CCNB1IP1, PLP2, RELB, HEBP1, IFFO1, PCID2, DLL3, TAX1BP1, BCL6,
ERCC1, NFKB2, ZNF554, CTU1, RPS12, SERPING1, CYTH2, FXYD5, CCDC188, WTIP, BTN3A3, MGAT4B, ZNF280D, MYL6B, LSM11, TMBIM6, FLNB, NPM1, TLE5, MRPL24, C11orf71, PARP3, RSL1D1, IMP4, TIMM17B,
RAC2, WBP2, PIGT, DALRD3, ETV5, PABPC1, GABARAPL1, CHLSN, RBMX, SLC67A1, DGAT1, SELENOW, PSMB7, EFEMP2, PTPN18, UPK3BL1, DPM3, TMEM141, PSMB8, SYTL3, SNAP29, AEBP1, ANKRD1, UFC1, RNPEPL1,
CTF1

Decreased expression (412):
DDIT4, SCD, PDLIM1, PHGDH, DHRS2, GLS2, MTHFD2, TPI1, EDN2, CHAC1, FADS2, ITGAE, MSMO1, JPT1, CRABP2, COTL1, FASN, TFRC, TMSB4X, TRIM16, SRSF2, MTCH1, POLR3K, PRDX1, BIRC5,
NDUFAF8, RRP36, FEN1, DNMT1, MCM3, SH3D19, CDC6, DEF8, HSPA1A, CYB5B, CYCS, RRM2, SOAT2, DNAJA1, DTYMK, CSE1L, ERG28, HNRNPAB, PFDN1, MELK, KRT10, UQCR10, CCND3, ZWINT, HMGCS1,
GSTM4, HNRNPA2B1, NUDT15, TFDP1, TUBG1, TIMM8B, PGK1, HNRNPD, LMBR1, DHCR24, MAB21L4, THY1, CXCL14, TMEM37, KRT75, SDF2L1, PPIF, POP7, LDHA, MICOS10, PGP, SNRNP25, FDFT1, DDX3X, RBM14-RBM4,
CEBPG, RANBP1, MYBL2, CENPM, PSMG3, XPO1, HRCT1, HSPA5, CDKN3, SLC6A9, CCL26, SUMO2, STRA6, PRPF4, DPH3, PSMD2, TBCD, PSAT1, CALB2, CNPY4, LOC112694756, MAPK1IP1L, MID1IP1, S100A4, SRFBP1,
REXO2, LAPTM4B, PKIB, ORC6, TIMP3, SREBF1, DNAJC9, ELAVL1, NEFL, USP39, AP1M2, SERPINH1, PTCD1, CPA4, PARP2, MAGED1, GPATCH4, SKA1, RAB7B, DENR, MN1, NUP62, SNRPG, MAPRE1, XRCC6,
TOMM5, DNAJC5, SDC1, MAGEA3, TIMM22, ARF3, HACD3, CMSS1, EIF4E2, VPS72, EIF4EBP1, NOLC1, DHCR7, UBE2V2, P4HA2, ACOT7, ANXA1, SESN2, LRR1, LRRN1, TTC1, MTHFD1, TIMM23, CRYAB, YWHAQ,
RPS6KA1, CCZ1B, AKIRIN1, TCF19, CCNE1, ENO1, POLR2L, FAR1, TSEN15, FHOD1, NDUFS6, PHLDA2, RNF187, DAG1, GINS2, USB1, DNAJC8, TUBB4B, UBE2N, NES, SAR1A, PSPH, PIK3R3, PGAM4, TXNDC5,
LSM10, ERCC6L, EBNA1BP2, GPT2, SHQ1, VCP, GINS4, UQCRQ, SRSF3, PLEKHA8, STMN1, NOP56, DBF4, ZFP36L2, PAPSS2, BMS1, CASTOR2, MRFAP1, NDUFA9, EFR3B, DPP3, PSMD11, ANKFY1, IDI1, CNN3,
NME1, TIMM17A, SIVA1, PDSS1, DNAJB1, COA1, ICMT, TOMM40, TPST2, CKAP4, C11orf96, ANAPC7, POMZP3, EIF4A3, ECHS1, GTF2A2, ARL4C, BCCIP, PSMD8, UBE2L3, GLIPR2, RNASE3, LCTL, EIF5AL1, FTSJ3,
TTF2, BOLA3, SFXN5, MICALL2, SMG9, RBM8A, CDC45, GPC1, KRT14, NREP, PSMB5, FKBP9, PDPN, CENPW, SETD2, RAB8A, PLCXD1, MCM6, KDM1A, NOL12, PPP6R1, TK1, SLC1A4, DYNLL2, APLP1,
ALDH3A2, SPAG5, GMNN, SNRPA1, EXOC2, TRIP13, TNFSF9, BUD31, PSME3, RAD23B, HSPB1, PRELID1, DDIAS, PLCE1, CDCA5, PBK, CYB5A, YWHAH, C11orf24, RAP2B, DEGS1, ATP6V0B, EPHB3, MLEC, MPRIP,
DSN1, CUTC, UBE2C, VLDLR, ARL3, ATG101, LPIN1, UGP2, NUP98, CAPZA1, TEDC2, DEPDC1B, SV2A, HMGCR, GLO1, STEAP3, TAF13, SAFB, UEVLD, SLC31A1, PPP4C, CELF1, ANKRD52, RNASE7, HMBS,
HCFC1, MCM4, GP6, EPDR1, TXNL4A, FOXO6, PIGW, TAF11, CHST6, SRSF7, UPP1, SEPHS1, UBL4A, AURKA, AFG3L2, KIF3C, AKAP8, RNPS1, RPS27L, SMIM12, CNOT9, PCBP4, PLK2, FAM107B, MRPL41,
C2orf42, AMPH, NUDT16L1, BCAT1, HAPLN1, MMACHC, PSMC4, CLDN4, BHLHE40, WDR46, ADIPOR2, CENPX, ANKRD40, IDH1, CAND1, MAGEA1, EXTL3, IPO9, CBX4, SLC39A14, EDARADD, KTN1, ABCF1, MRPL20, FAM168B,
ITGB1BP1, MRPS7, SLBP, DOLK, ADGRG1, MLLT11, SMARCB1, BMP4, CSPG4, HDGF, MAP1B, SRSF4, ST3GAL2, PSMD1, HSPE1, HMGN3, BIK, EIF2S2, PGRMC1, COMMD8, ERVK3-1, SPARC, CDC42, JDP2, HMGB1,
CCT7, CAPN2, ACTR1A, WDR77, HNRNPDL, SMC1A, NIN, LZTS1, ANAPC5, SREK1, RUVBL1, PDXK, KNSTRN, POLR2F, AAGAB, IRAK1, AKR1B1, MRPL49, LRIF1, USP5, TAF9, EI24, PPP2R1B, CCT2, INO80C,
PGRMC2, ACSL3, PSMD7, S1PR3, KIF4A, RDH11, SC5D, DAXX, HAUS8, EXOSC2, C12orf75, CHURC1-FNTB
